# AE-67-DS75_10uM

Organism: Homo sapiens
Source: Harmonizome dataset NIBR DRUG-seq U2OS MoA Box Gene Expression Profiles
Set type: drug perturbation
Association: gene-drug perturbation associations by differential expression of gene following drug perturbation
Measurement: gene expression by RNA-seq

Dose=10uM, (R)-N-cyclohexyl-3-((3,4-dichlorophenethyl)amino)-N-(2-((2-hydroxy-2-(3-oxo-3,4-dihydro-2H-benzo[b][1,4]oxazin-8-yl)ethyl)amino)ethyl)propanamide, SMYD2 gene inhibitor;SMYD2 inhibitor targeting SMYD2 (Novartis, 91757965)

Increased expression (206):
ITM2C, NPC2, NNMT, FTH1, SERF2, ITGB5, SQSTM1, TIMP1, SH3D19, FTL, FDFT1, RPL13A, MS4A15, GABARAP, TGM2, PMEPA1, CTSB, ATP6V0B, ID3, HDAC5, RPS2, MRPL13, CRYAB, RPLP1, GPX4,
CLPTM1L, IGFBP7, BEX2, RACK1, CEBPD, BEST1, VEGFB, DHCR7, EGFL7, RPL19, TCIM, FDPS, NOP53, SCG5, IL18, TPT1, LAMTOR4, ZNF114, TMSB10, RPL3, GLRX, EEF1D, DBI, RPL15, ARPC1B,
RNASEK, MYL12A, HMOX1, MVD, FASN, RPL28, GUK1, YPEL3, RPL4, SMIM29, GDF15, NSDHL, COX14, CD59, LAMA1, SUN3, SOD2, RPL26, TNFRSF12A, KISS1, RPS19, MSMO1, SAA2, SH2D5, RPL9,
SLC25A39, COPRS, ALKBH7, QPRT, BLOC1S1, TNNI3, INSL4, RPLP2, SHC1, LAMTOR1, AVPI1, GNAS, FKBP1A, GRN, SCD, SFTPA2, HMGA1, RPL7A, PDXK, IFITM2, RPL37, BLVRB, SOAT2, PFDN5, TIMP2,
RPL23, COX6B1, NUPR1, VAT1, ABHD4, IER3, ERG28, RPS6, A2M, ZNHIT1, WIPI1, GABARAPL1, CSTB, MYO1F, GNG11, MZT2B, ACSS2, HHATL, CTSL, MYL12B, GPR176, EXT1, PTP4A3, SP140, CUTA,
CCL3, PRDX5, WBP2, RPL10A, TRAPPC6A, GRINA, NBEAL1, RDH10, RSL24D1, PCYT2, TMEM97, HEXA, GPNMB, LY6E, CD63, RPL22, CAPN6, SLC2A3, RABAC1, RPL18A, SAT2, EEF1A1, SPHK1, SERINC2, MXD4,
MAF, RPS13, DHCR24, ORAI3, ERCC1, MFGE8, SLC25A6, GOLT1A, TMEM219, EIF3L, RFTN1, EIF3F, GSTO1, ABTB1, PPP1R15A, RPS8, PLCD3, RPSA, AMDHD2, GNPDA1, ATP6V0E1, LRP10, CHURC1-FNTB, MAFF, SREBF2,
TNFSF9, RPS4X, HS1BP3, INSIG1, SH3PXD2A, TOM1, ZER1, MGAT4B, CLTA, RNF185, RFNG, ITPA, PIP4P1, SELENOP, LGALS3, NSMF, ARRDC1, FAM167B, RPL12, CDK2AP2, ETNK2, RPS18, FOXO1, CD9, TRIP6,
TSTD1, SIRT2, PHLDA3, TPST1, KCNA1, C11orf86

Decreased expression (128):
TUBB COTL1 RRM2 JPT1 UBE2C TUBB4B CPA4 TUBA1B DHRS2 MYL6 KRT75 HSP90AB1 TFDP1 BIRC5 SRMS TUBG1 HNRNPD RAN DTYMK PRDX1 CDC20 SLC25A21 HNRNPAB CRABP2 STMN1
EDN2 TAGLN CCT7 TPM1 MTHFD2 TPI1 ANP32B HNRNPC DYNLL2 PSMD2 EIF3B PCLAF RBM3 PPM1G CYCS KRT80 MT1E HRCT1 DNAJC5 XRCC6 HNRNPA2B1 EIF6 TUBB2B CLDN4 SDC1
CALB2 PDLIM1 MAB21L4 IPO4 EIF4EBP1 CENPM AURKB YBX1 PTMA HSPB1 CENPF RNPS1 GLS2 STRA6 NME1 RANBP1 ENO1 SUMO2 SNRPB PFDN1 VPS72 ILF2 MCM3 SUN2 SNAPC1
CALM2 TACC3 ELAVL1 CIRBP KRT81 NDUFAF8 FKBP4 PSRC1 EIF3I TRIM28 EME1 NCAPH2 ATP5MC1 SNX5 THY1 MAGED1 RBM14-RBM4 HNRNPDL BOP1 PRELID1 SRSF3 MARCKSL1 TK1 MRPL30 MELK
LSM7 LAS1L NUP62 TRIP13 SERPINH1 CSE1L KIF5B POP7 CNN1 TUBA3C POTEF HNRNPU P4HA2 CDC25C CDKN3 PDZD2 KPNB1 LAMC2 TPX2 MTHFD1 CMSS1 TUBA1C AKR1B1 TUBB2A UBE2J2
PGK1 GNB1 SLCO4A1

Link: https://pubchem.ncbi.nlm.nih.gov/compound/91757965
